# K562 JQ1 1ΜM 24H

Organism: Homo sapiens
Source: Enrichr library Sciplex Drug Perturbation Signatures 2025
Set type: genes differentially expressed after treatment with a drug or compound
Resource: https://jaspar.elixir.no/

Up-regulated or higher (498):
AAK1, AAMDC, ABCB10, ABCC5, ABHD12, ABHD18, ABHD3, ABI1, ACAP2, ACBD3, ACSL3, ACTG1, ACVR2A, ACYP2, ADAM10, ADARB1, ADD1, AFDN, AFF1, AFF4, AGO3, AHI1, ALG13, ALG6, AMBRA1,
ANKRD17, ANO10, ANXA4, AP1S2, APPBP2, APTX, ARHGAP28, ARHGEF12, ARIH1, ARL13B, ARL15, ARL8B, ARRDC4, ASAP1, ASCC1, ATG5, ATP11B, ATP1B3, ATP6V0A1, ATP6V0A2, ATRX, AVL9, BCAP29, BCAS3, BCL2L1,
BCL6, BICD1, BIRC6, BMPR1A, BMPR2, BNIP3L, BOLA1, BSG, CADM2, CALM1, CALU, CAMSAP2, CBFA2T2, CBFB, CBR4, CCDC32, CCND3, CCNY, CCSER2, CDC73, CDK13, CENPK, CENPP, CEP128, CEP350,
CEP85L, CERS6, CFAP70, CHST11, CLEC16A, CLIP2, CLSPN, CLTCL1, CMTM6, CNOT4, CNST, COA1, COPA, COPG2, CORO1C, CPEB4, CPT2, CREB3L2, CREM, CRY1, CTSB, CTSD, CUL3, DCAKD, DCP2,
DENND4A, DENR, DIPK1A, DNAAF9, DNAH14, DNAH8, DNASE1, DOCK9, DSCAM, DSPP, DSTYK, DYNC2I1, EDEM3, EEF2, EFR3A, EIF2AK1, EIF4G3, ELP2, ELP4, EMP2, ENDOD1, EPB41, EPHB4, EVI5, EXOC3L2,
EXOC6, EXOC6B, EXT2, EZH1, FAM133B, FAM135A, FAM20B, FAM222B, FAM227A, FAM234A, FARP2, FBXL20, FBXO11, FBXO42, FBXW2, FBXW7, FLOT2, FRRS1, FRYL, FTH1, FTL, GAB2, GALNT10, GALNT2, GAPDH,
GAPVD1, GATAD2B, GLCCI1, GLYR1, GMDS, GMPR, GNPTAB, GOLGB1, GOLM2, GPATCH8, GPR137, GSK3B, GXYLT1, H1-10, H1-2, H2AC6, H2BC11, H2BC8, H3C4, H4C8, HBA1, HBG1, HEATR5B, HECTD4, HERC1,
HERC2, HERC4, HIF1A, HIRA, HLCS, HSD17B4, HSDL2, HYCC1, HYCC2, IFT52, INPP4A, INSIG1, INTS7, ITCH, ITPR2, ITSN1, JAK1, KAT2B, KAT6A, KCMF1, KCNC3, KDM2A, KDM4C, KDM6A, KEL,
KIAA0319L, KIAA1958, KIDINS220, KIF1B, KIZ, KLHL21, KLHL22, KLHL7, KMT2C, KNL1, KRT18, KRT8, KTN1, LAPTM4B, LARGE1, LARP1, LCOR, LDHA, LGR4, LIMA1, LIMK2, LINS1, LLGL2, LMBR1, LMLN,
LOC112694756, LPIN1, LPIN2, LRCH3, LSM14A, LUC7L, LUZP1, M6PR, MACO1, MAN1A1, MAN1A2, MAN2B1, MANBA, MAP4K3, MAPK1, MAPK14, MAPKBP1, MARCHF7, MARK3, MBD5, MCF2L2, MED15, MFGE8, MFSD6, MGA,
MICAL2, MICU1, MIMS2, MKNK1, MRTFA, MTCL1, MTHFR, MYO1D, MYO9A, MZF1, N4BP2L2, NABP1, NBEAL1, NCOA1, NCOA3, NCOA4, NDUFV3, NEDD4, NEK1, NFAT5, NKTR, NLK, NPLOC4, NRCAM, NRDC,
NRF1, NRIP1, NSD2, NT5DC1, OGA, OGDH, ORC4, OSBPL6, OSBPL8, P4HA1, PACC1, PACS1, PARD6B, PCM1, PCNT, PCYOX1, PDCD6IP, PEAK1, PHF20, PI4KA, PKM, PKN2, PLAGL1, PLD3, PNKP,
POGZ, POLK, POLN, POTEF, PPFIA1, PPP1R21, PPP1R3A, PPP3CA, PPP3CB, PPP4R2, PPP6R3, PRDM2, PRDX1, PREX1, PRIM2, PRKN, PRMT2, PRP4K, PTK2B, PTPN2, PUM1, QTMAN, R3HDM2, RAB10, RAB11FIP1,
RAB11FIP3, RABGAP1L, RABGEF1, RALGAPA2, RANBP9, RAP1A, RAP1GDS1, RAPGEF2, RBM23, RBM25, RBM4, RBM5, RBM6, RC3H1, RCL1, REEP3, RERE, RLF, RNF111, RNF138, RNF168, RPL8, RPLP1, RPS12, RPS6KA3,
RPS8, RSPH3, RSRP1, RTN3, SAMSN1, SASH1, SCAMP2, SCD, SCN9A, SDCCAG8, SEC16A, SEC24C, SECISBP2L, SEMA3C, SEPTIN7, SESN3, SFPQ, SFTPA2, SLC12A2, SLC12A6, SLC20A1, SLC25A37, SLC2A1, SLC37A3, SLC39A6,
SLC5A3, SMARCC2, SMC5, SMG6, SMOC2, SMYD4, SNX25, SNX29, SNX6, SORBS1, SORT1, SPATS2, SPG7, SPTAN1, SPTBN1, SQSTM1, SRPK1, SRPK2, SRRM2, SRSF4, SS18L2, SSBP2, STAT3, STAU2, STIM2,
STK24, STON2, STX12, SUN1, SWI5, SYNJ1, SYTL2, TACC1, TAF15, TAF3, TANC2, TANGO2, TAX1BP1, TBC1D32, TBCK, TCAIM, TEAD1, TECPR2, TENM1, TENT4B, TESK2, TFF1, TGFB1, TGOLN2, TIMP1,
TMEM120B, TMEM217, TMEM245, TMEM263, TMEM50A, TMEM87B, TNFRSF1B, TNKS, TNRC6C, TOM1L2, TOP6BL, TP63, TRAM2, TRAPPC9, TRPC1, TSC22D2, TSPAN5, TTBK2, TTC3, TUBGCP5, TUSC3, TUT4, TXK, TXNDC11, TXNIP,
TXNRD1, UBAC1, UBE2D2, UBE2H, UBL4A, UBR1, UBR3, UBXN2A, UBXN7, UGCG, UNC45A, URI1, USO1, USP15, USP25, USP33, USP34, USP45, USP49, USP54, USP9X, VPS13B, VPS13C, WDFY2, WDR37,
WDR47, WNK1, WNK4, WRN, WWOX, XRRA1, YPEL1, YTHDC1, ZBTB11, ZCCHC7, ZDHHC17, ZER1, ZKSCAN1, ZNF106, ZNF207, ZNF431, ZNF445, ZNF586, ZNF609, ZNF846, ZNRF1, ZYG11B, ZZEF1

Down-regulated or lower (497):
PTP4A2, LYN, RAB27A, CFAP20DC, HBG2, DNAJC7, PAICS, CANX, IQGAP2, ADAMTS3, AARS1, DENND1B, HELZ, PTGES3, PARD3, SKIC3, MTDH, PEX14, SET, NF1, PPP1R9B, HUWE1, ARID2, GPBP1L1, MYDGF,
SRMS, YARS1, MED13, MACF1, NGLY1, EIF5B, MTCL2, CIZ1, WAC, ATXN2, TNPO3, MAP1B, DIAPH1, SEC11A, RHOH, ADGRB3, ATP11C, NOL10, KANSL1, CHCHD3, CAB39, SF3A3, BLTP3A, PRKCB, NIBAN1,
HSP90AA1, PRRC2C, CDK6, PSMB7, SLC7A5, SLMAP, FOXN2, PTBP1, HSPA5, FLNA, PKP4, CYRIB, TUBB, TBC1D5, TSPAN14, HMBOX1, CUX1, TFR2, TBCA, XRCC6, MCM9, ARFGEF1, ARHGAP21, TMEM117, NFATC2IP,
XPO5, HNRNPU, GFPT1, PSMD5, PRKCA, YY1AP1, BAZ2A, CFAP161, TRAK1, AGO2, UTRN, CAPNS1, HMGB1, ZNF148, SCFD1, LONP1, LTBP4, CDKAL1, RAI14, RCSD1, HIC2, GSE1, LTBP1, RBM15, SLC39A11,
PHF19, ST8SIA6, DLGAP3, CENPF, FBXL13, YES1, MCAM, IBTK, ANKRD11, COP1, SESN2, RBMX, LRRC61, MMS22L, BCOR, PPIB, SMARCC1, LIN9, NFIA, IGF2BP1, DYRK1A, CAPRIN1, FGGY, ABHD2, MZT2A,
CNKSR3, MAP2K5, ARHGAP18, ACSM3, MFSD2B, TPR, GLB1, MKI67, PIK3CB, PPP2R5C, GDI2, ARHGAP15, EDARADD, ST6GAL1, GATA2, ATP5F1B, ASH2L, EIF2S2, ARHGAP11B, UBE2L3, MCM6, SMIM44, MDN1, PLEKHM2, BICRAL,
CREBBP, NUP205, SND1, STRN3, KPNB1, ANK1, HBE1, MOB3B, VAPA, CBFA2T3, WARS1, FAM171A1, ICE2, MYO19, YWHAZ, ACSS2, NCAM2, UTP20, SPTA1, ARHGAP6, CALN1, CAMK2G, ZSWIM6, RHAG, LRRC8B,
SLC6A8, TNIK, ZEB2, IKBKB, SIK3, KIF2A, FDPS, HIP1, TLK1, DOCK2, SOX5, EMP3, GNPDA1, SHTN1, CENPC, IARS1, MARCHF3, PTPRC, UQCRH, SMYD3, HSP90AB1, CDCA2, TAPBP, MEF2C, WASL,
ANK3, GDNF, RNF24, TRIM38, ANP32B, PHLPP1, SRP72, CHD9, TAF4B, CENPE, NUP214, ANKRD27, TTC7B, VKORC1L1, XRCC5, ARHGAP24, MAGI3, PCDH9, RORA, DDIT4, SLC7A11, SEL1L3, KDELR1, CDC25C, FLNB,
UNC13D, BCAT1, ARHGAP11A, NDC1, FHIT, HDLBP, CLASP2, KIF20B, ENPP3, SUMF2, TRRAP, ILF3, HSPA9, MCPH1, SGMS1, AGAP1, ARID1A, ENO1, BBX, PSME4, NCAPG2, ADGRE2, FAF2, GPC5, PARD3B,
SUGP2, SLC25A21, DHDDS, APBA2, OSBPL3, ZMPSTE24, POLR1B, FOSL1, LIMS1, HIPK2, NSRP1, PLEKHA5, TCF3, FNDC3B, STEAP1B, ZBTB38, EIF4G1, QSER1, RICTOR, NSD1, ESYT1, NALF1, SATB2, BRIP1, PHGDH,
TAF1, RAB7A, CDC14A, F2RL3, VAV1, RUVBL2, TNPO2, IPO9, MTG2, PPARD, WWC2, SINHCAF, TOX4, CAPZB, PSMA1, ZNF518A, FBXL17, ACACA, ABL2, SORCS1, LMAN1, STAT5A, KSR1, NUP155, TPM3,
PRAME, MTHFD1L, PTPN7, HSP90B1, SETD5, S100PBP, STXBP5, ZBTB20, TBL1X, TAC4, RHOT1, TTC28, FAM178B, SEMA4B, CCT7, UBE2E1, KIF14, ATP2A3, TALDO1, PDIA3, CRADD, RUFY2, PA2G4, STRIP2, RSRC1,
NAA25, XRCC4, TUFM, CELF2, TBL1XR1, HDAC8, VPS54, MYB, ANP32A, MYO18B, GLUL, MKLN1, CPED1, MLLT10, ABCC4, UBR4, DARS1, MAPKAP1, ETFA, MEIS2, FAM13A, POM121, ESRRB, FXYD5, TMPO,
ASH1L, RAD51B, JARID2, ATG7, P4HB, GABRG3, IGF2BP3, SLC25A33, MAP3K5, NSMCE2, SCMH1, MSN, MAP4, PLCL1, RREB1, DHX15, BAZ1A, MACC1, RPS7, REV3L, ZFPM2, MUSK, ECPAS, AIG1, STRN,
CDIN1, GRIN2D, SCAND3, DYNC1H1, DDX56, CRKL, FARS2, VPS35L, DGCR8, PTPRB, COMT, ATP2B4, ANTXR2, CUL5, DDX17, ARID1B, ZMYND8, SUPT3H, E2F3, IMMP2L, MYO3B, LAPTM5, ANGPT1, ALDH1A2, CAPN2,
MED13L, PTPN1, HNRNPR, GTF2IRD1, FKBP5, ADAMTS14, DCHS2, ADCY7, CRPPA, SLC6A6, CAMKMT, MTREX, NAV1, SON, NMU, LRP12, EPC1, NBAS, KCNQ5, FBXO34, TYW1, SLC38A1, LRPPRC, ARID4B, SCFD2,
GNB1, ADGRV1, SEPTIN9, SAMD4A, DLK1, CLIC1, EXOC4, GNGT1, PRKDC, GRAP2, NUP210, KIF2C, TAF2, MAML2, SLTM, PHF14, BCR, TAOK3, FGF13, NUP153, TIMM17A, PDIA4, SPIDR, ADGRE5, ENOSF1,
MYO16, CARD11, MRPS25, GALNT5, NR6A1, CMIP, CTBP2, WDR43, TRPC4AP, RASSF3, SMARCA4, STIL, TNRC18, TCF12, TFPI, LIN28B, POM121C, DOCK8, CHD7, LARS1, MAP3K2, XRCC2, KLHDC10, SLC25A1, CMC4,
CARS1, GDA, ZRANB3, RAB31, PPIP5K2, LRP8, PTH2R, DNAJC2, TCERG1, SFXN5, TET1, LMNB1, NDFIP1, QKI, SOX6, ELOVL6, RPL19, CHML, PFN1, NOL4L, CDC42BPA, CALR
